Silenced gene: RAB11B
Species: Homo sapiens
Database: CM4AI KOLF21J CRISPRi Gene Perturbation Atlas, Harmonizome

Up-regulated genes (193):
ARSH, RSPH10B, IL5RA, RNF39, ULBP1, CCN3, OR52B4, ZNF132, HSF4, GABRA1, SLC22A11, STMN4, FHOD3, CAPRIN1, TREH, LIPH, SRMS, SSTR1, RPL32, BPIFC, CXorf65, PLA2G1B, RDH8, SNRNP48, BTBD18,
FOXC1, CLEC2A, TMEM38A, RPL3L, MMAB, GADD45B, SELE, CD80, HIC1, EFCAB9, PGAM4, TMEM154, ART1, CIMIP2A, OR2J1, C1orf146, ADGRF5, STKLD1, CENPA, HSD3B1, NPBWR1, BSX, ERFE, PAGE2B, KCNE4,
NKX6-1, TMEM270, TMEM59, BFSP2, PCDHGB4, SERPINB3, C17orf78, DERPC, SACK1A, PSMA2, NMUR1, SERINC4, OLFM3, GCSAML, LRRC31, CX3CL1, NOLC1, SRBD1, PRSS41, BEST4, CUL7, PLXND1, CDHR5, GPR35, C19orf85,
TNFRSF13B, SLN, AQP7, AQP10, INTS7, NRN1, CARD14, DMRTC1B, CAMP, MAGEA6, LST1, PRRT1B, ARL14EPL, C17orf113, SIRAL1, NKX6-3, GSTA4, ELOVL4, IRAG2, STPG3, PTGDR2, LPA, PTPN20, KCNF1, TAS1R2,
SVEP1, NME4, CDV3, AEBP2, ZNF564, FAM240C, IZUMO3, OR4D9, SPRR1B, CLCNKA, DCX, MYO1A, SAMD15, ISL1, SLC6A13, THOC2, ADRB1, CCDC9B, CCDC116, SLC13A5, PRKAG1, NLRP5, PRPH, NUDT9, SOX14,
ITGB3, ZNF835, REN, SIGLECL1, CYP4A22, SELPLG, DDN, SCN3A, PRSS37, NYAP2, SFTPB, PPP1R14D, SLC22A8, ABCG5, KHDC1L, LIN9, TRPM8, CIMIP2B, PRB1, CBLIF, AMER3, DSG1, GTF2A2, HPGDS, ST18,
PPT1, NANOGNB, IL12A, IGFL2, MUC17, MAL, DRD2, MEOX1, ACE2, GTF3C1, PCDHB6, TCP11, CXCR6, ASB15, AIDA, IL2RG, SKOR2, DPYSL5, TSLIG3A, PNOC, ZNF786, ABCC11, SST, KISS1R, CRX,
TSPAN32, INTS15, ETNPPL, ADH1B, FOXB2, DUOX2, GABRR1, CD22, PCDHA8, NCR3LG1, SHF, CLEC5A, OOSP3, CNTNAP3, YY2, TMPRSS13, GNAT3, SPDYE11
